Set: BRD-A29082194_-666_MCF7_6.0_h_10.0_um
Species: Homo sapiens
Database: Harmonizome dataset LINCS L1000 CMAP Signatures of Differentially Expressed Genes for Small Molecules
Set type: small molecule perturbation
Association: gene-small molecule associations by differential expression of gene following small molecule perturbation
Measurement: gene expression by L1000 assay

Increased expression (108):
1060P11.3, ADM, AKAP8L, AKIRIN1, AKR1C1, AKR1C2, ALDH1A3, ANKRD10, ANXA3, APOBEC3B, AREG, ASS1, ATP1B1, BRD4, BTG3, CCN2, CCN5, CD24, CD55, CKS1B, CPM, CREB3L2, CSGALNACT1, CTSV, CWH43,
CXADR, CYBA, CYP1B1, DNMBP, DUSP4, EDN3, EFNA1, EPCAM, EPHA4, EZR, FAIM, FASN, FBXL12, FGFBP1, FHL1, GAL, GALC, GATA6, GPATCH8, GPRC5A, H1-10, H1-2, H2BC8, HDAC9, HES1,
HMGCS1, ID1, ID2, ID3, ID4, IER3, IGF2BP3, IGHM, INSIG1, INSR, ISG20, ITGA8, ITPRID2, KLK10, KLK11, KLK5, KRT19, KRT6B, LTF, MACF1, MALL, MAN1A1, MAP7, MT1E, MT1G,
MYO6, NR2F2, NT5E, NUP58, NXN, OSBPL10, PALLD, POLR1D, PRDX2, RARRES1, RBP1, RERE, RGCC, SC5D, SDC2, SERPINB2, SERPINI1, SFRP1, SGPP1, SLC12A2, SNX13, SOSTDC1, SOX4, SPTBN1, STC1,
STOM, TCF7L2, TENT5A, TFAP2C, TSKU, TXNIP, WEE1, YAP1

Decreased expression (56):
CTSH, S100A2, SERPINA1, INTS3, HSPA1A, DKK3, ZNF302, DNAJB2, F12, PPP1R3C, SMARCA2, AMIGO2, EFCAB14, EIF5A, GALNT6, TMEM176B, ATP2B2, DPYSL2, THYN1, CSTA, NETO2, RPP40, MS4A6A, PLAT, MAPT,
TCEA2, HPGD, NOL3, PCYOX1L, TSEN2, RPS4Y1, CBR3, CDKN2C, DACH1, LGALS3, MKNK1, SRGN, ELK3, GPRC5B, SPARC, B3GNT1, TLR4, ALDH2, APPBP2, TRIM14, NMRK1, DDX42, POLG2, NREP, ADD3,
PLAC8, ANXA4, F13A1, TBC1D31, MAT2A, PLK2
